Set: CRCGN015_MCF10A.TP53.M_24H:F03
Species: Homo sapiens
Database: Harmonizome dataset Carcinogenome Chemical Perturbation Carcinogenicity Signatures
Description: diethylstilbestrol 11.16 um perturbation at 24 h in MCF10A.TP53.M (Carcinogenome)
Set type: small molecule perturbation
Association: gene-small molecule perturbation associations by differential expression of gene following small molecule perturbation
Measurement: gene expression by L1000 assay

Increased expression (31):
CNPY3, PPARG, STK10, RPL39L, MAMLD1, AGR2, ZNF586, CNRIP1, SNAP25, SSBP2, TGFBR2, AXIN1, NOTCH1, PDK4, CXCL6, FGFR4, CEP57, BDH1, PYCARD, BMP4, CXCL5, GNA15, RNASE4, ARAP3, MORC4,
TTC12, LOC124907782, CXCR4, SMPD2, BACE2, CLEC1A

Decreased expression (30):
- ITGAE (integrin subunit alpha E)
- PSMB8 (proteasome 20S subunit beta 8)
- ITFG1 (integrin alpha FG-GAP repeat containing 1)
- LAP3 (leucine aminopeptidase 3)
- MSMO1 (methylsterol monooxygenase 1)
- P2RX5 (purinergic receptor P2X 5)
- COTL1 (coactosin like F-actin binding protein 1)
- SYNE2 (spectrin repeat containing nuclear envelope protein 2)
- HMG20B (high mobility group 20B)
- RBM34 (RNA binding motif protein 34)
- PPP2R3C (protein phosphatase 2 regulatory subunit B''gamma)
- GNAS (GNAS complex locus)
- UBE3C (ubiquitin protein ligase E3C)
- ASH2L (ASH2 like, histone lysine methyltransferase complex subunit)
- HSPA8 (heat shock protein family A (Hsp70) member 8)
- ZDHHC7 (zDHHC palmitoyltransferase 7)
- ATG3 (autophagy related 3)
- SMYD3 (SET and MYND domain containing 3)
- ATF6 (activating transcription factor 6)
- DNAJC15 (DnaJ heat shock protein family (Hsp40) member C15)
- HMGCR (3-hydroxy-3-methylglutaryl-CoA reductase)
- FOS (Fos proto-oncogene, AP-1 transcription factor subunit)
- PPA1 (inorganic pyrophosphatase 1)
- PFN1 (profilin 1)
- LSM1 (LSM1 homolog, mRNA degradation associated)
- PSMA6 (proteasome 20S subunit alpha 6)
- GPM6A (glycoprotein M6A)
- HERC6 (HECT and RLD domain containing E3 ubiquitin protein ligase family member 6)
- HSP90AA1 (heat shock protein 90 alpha family class A member 1)
- ATP5F1E (ATP synthase F1 subunit epsilon)
